# Tirabrutinib (hydrochloride)_HEC-1-A

Organism: Homo sapiens
Source: Harmonizome dataset Tahoe Therapeutics Tahoe 100M Perturbation Atlas
Set type: drug perturbation
Association: gene-drug perturbation associations by differential expression of gene following drug perturbation
Measurement: gene expression by RNA-seq

Tirabrutinib (hydrochloride) perturbation in HEC-1-A cell line (Tahoe Therapeutics)

Increased expression (100):
- EEF2 (eukaryotic translation elongation factor 2)
- MYH9 (myosin heavy chain 9)
- HSP90AA1 (heat shock protein 90 alpha family class A member 1)
- ASPH (aspartate beta-hydroxylase)
- HSP90AB1 (heat shock protein 90 alpha family class B member 1)
- HNRNPA2B1 (heterogeneous nuclear ribonucleoprotein A2/B1)
- APP (amyloid beta precursor protein)
- FTH1 (ferritin heavy chain 1)
- AHNAK (AHNAK nucleoprotein)
- FLNA (filamin A)
- PLEC (plectin)
- PPP1R15A (protein phosphatase 1 regulatory subunit 15A)
- LAMB3 (laminin subunit beta 3)
- BHLHE40 (basic helix-loop-helix family member e40)
- TJP1 (tight junction protein 1)
- VCL (vinculin)
- ZSWIM6 (zinc finger SWIM-type containing 6)
- SQSTM1 (sequestosome 1)
- EMP1 (epithelial membrane protein 1)
- HNRNPU (heterogeneous nuclear ribonucleoprotein U)
- HSPA8 (heat shock protein family A (Hsp70) member 8)
- YWHAZ (tyrosine 3-monooxygenase/tryptophan 5-monooxygenase activation protein zeta)
- ABTB2 (ankyrin repeat and BTB domain containing 2)
- APLP2 (amyloid beta precursor like protein 2)
- ARIH1 (ariadne RBR E3 ubiquitin protein ligase 1)
- HIVEP2 (HIVEP zinc finger 2)
- DIAPH1 (diaphanous related formin 1)
- ALCAM (activated leukocyte cell adhesion molecule)
- RPS4X (ribosomal protein S4 X-linked)
- EPB41L2 (erythrocyte membrane protein band 4.1 like 2)
- INTS6 (integrator complex subunit 6)
- YBX1 (Y-box binding protein 1)
- NEDD4L (NEDD4 like E3 ubiquitin protein ligase)
- WWC1 (WW and C2 domain containing 1)
- ELF3 (E74 like ETS transcription factor 3)
- SPTAN1 (spectrin alpha, non-erythrocytic 1)
- SET (SET nuclear proto-oncogene)
- HNRNPC (heterogeneous nuclear ribonucleoprotein C)
- RUNX1 (RUNX family transcription factor 1)
- ACTN4 (actinin alpha 4)
- YWHAG (tyrosine 3-monooxygenase/tryptophan 5-monooxygenase activation protein gamma)
- YWHAE (tyrosine 3-monooxygenase/tryptophan 5-monooxygenase activation protein epsilon)
- ITGB1 (integrin subunit beta 1)
- DSPP (dentin sialophosphoprotein)
- MYO1E (myosin IE)
- MPRIP (myosin phosphatase Rho interacting protein)
- ITPR3 (inositol 1,4,5-trisphosphate receptor type 3)
- SPAG9 (sperm associated antigen 9)
- ANXA1 (annexin A1)
- DNAJA1 (DnaJ heat shock protein family (Hsp40) member A1)
- SMAD3 (SMAD family member 3)
- PMEPA1 (prostate transmembrane protein, androgen induced 1)
- IMMP2L (inner mitochondrial membrane peptidase subunit 2)
- EZR (ezrin)
- BRD2 (bromodomain containing 2)
- SPTBN1 (spectrin beta, non-erythrocytic 1)
- TMSB4X (thymosin beta 4 X-linked)
- AGAP1 (ArfGAP with GTPase domain, ankyrin repeat and PH domain 1)
- RPL23 (ribosomal protein L23)
- ANXA2 (annexin A2)
- EIF4A2 (eukaryotic translation initiation factor 4A2)
- WAC (WW domain containing adaptor with coiled-coil)
- RPS2 (ribosomal protein S2)
- EIF4G1 (eukaryotic translation initiation factor 4 gamma 1)
- LPP (LIM domain containing preferred translocation partner in lipoma)
- RAD23B (RAD23 nucleotide excision repair protein B)
- ANXA11 (annexin A11)
- GPRC5A (G protein-coupled receptor class C group 5 member A)
- MATR3 (matrin 3)
- TBL1XR1 (TBL1X/Y related 1)
- WWOX (WW domain containing oxidoreductase)
- KDM6A (lysine demethylase 6A)
- LAMC2 (laminin subunit gamma 2)
- TPT1 (tumor protein, translationally-controlled 1)
- NCKAP1 (NCK associated protein 1)
- PCSK5 (proprotein convertase subtilisin/kexin type 5)
- FXR1 (FMR1 autosomal homolog 1)
- HNRNPH1 (heterogeneous nuclear ribonucleoprotein H1)
- CTNNB1 (catenin beta 1)
- ZNF644 (zinc finger protein 644)
- CALM2 (calmodulin 2)
- FHIP1A (FHF complex subunit HOOK interacting protein 1A)
- TRIO (trio Rho guanine nucleotide exchange factor)
- SFTPA2 (surfactant protein A2)
- NCEH1 (neutral cholesterol ester hydrolase 1)
- OSBPL10 (oxysterol binding protein like 10)
- GNB1 (G protein subunit beta 1)
- KRT18 (keratin 18)
- MICAL3 (microtubule associated monooxygenase, calponin and LIM domain containing 3)
- PPL (periplakin)
- IRF1 (interferon regulatory factor 1)
- DNAJC5 (DnaJ heat shock protein family (Hsp40) member C5)
- RYK (receptor like tyrosine kinase)
- PRRC2C (proline rich coiled-coil 2C)
- EPB41L5 (erythrocyte membrane protein band 4.1 like 5)
- RPL31 (ribosomal protein L31)
- NPM1 (nucleophosmin 1)
- ECT2 (epithelial cell transforming 2)
- PPP2R2A (protein phosphatase 2 regulatory subunit Balpha)
- ITGA6 (integrin subunit alpha 6)

Decreased expression (100):
MT2A, IGFBP3, HSP90B1, LIMCH1, NDRG1, HSPA5, TMSB10, HMGA1, LMAN1, ARHGAP29, P4HA1, BICD1, ZNF652, ENO1, GRAMD2B, SIPA1L3, DLC1, PLEKHA1, TTC3, CDC42BPA, PHLDB2, TXNRD1, ADAM10, WASF2, DLG1,
WSB1, MINDY2, MT1X, PAX8, THOC2, PGK1, TRAM1, ITGB8, PLEKHA2, PABPC1, S100A6, CDC27, KIF18B, WASHC4, GAS2L3, GOSR1, RAPGEF5, CCNI, SFXN1, UBE2D2, KCTD9, NPEPPS, NEMF, DCBLD2, RHEX,
PHC3, HKDC1, PTPRF, GCC2, REV1, U2SURP, ZC3HAV1, RGL3, ATG7, FAM222B, PHIP, TNRC6B, CD47, ZBTB7A, URI1, PRKRIP1, ITCH, HELZ, DSCAML1, RBL1, EGFR, FARP1, ESRP1, SEC14L1, COPB2,
LDHA, GARS1, FBXO42, ZMYND8, TUBA1B, GOLGA4, GFPT1, ENO2, CAPZA1, NKTR, FBXL2, ASH1L, IBTK, VDAC1, NSD1, INVS, KRT19, ZFHX3, BPTF, MIS18BP1, ARHGAP18, SEC24D, RBM26, SRP54, NUCKS1
